Organism: Homo sapiens
Source: Harmonizome dataset NIBR DRUG-seq U2OS MoA Box Gene Expression Profiles
Set type: drug perturbation
Association: gene-drug perturbation associations by differential expression of gene following drug perturbation
Measurement: gene expression by RNA-seq

Increased expression (12):
- FAU (FAU ubiquitin like and ribosomal protein S30 fusion)
- LGALS1 (galectin 1)
- TMEM258 (transmembrane protein 258)
- IFITM3 (interferon induced transmembrane protein 3)
- ATP5MF (ATP synthase membrane subunit f)
- ELOB (elongin B)
- ROMO1 (reactive oxygen species modulator 1)
- COX6A1 (cytochrome c oxidase subunit 6A1)
- TIMM10 (translocase of inner mitochondrial membrane 10)
- CDC20 (cell division cycle 20)
- FOXP1 (forkhead box P1)
- BOLA2B (bolA family member 2B)

Decreased expression (1):
NFKBIA

Gene list: CB-92-FS28_0.1uM
Dose=0.1uM (Novartis)
